Organism: Homo sapiens
Source: Enrichr library LINCS L1000 Chem Pert Consensus Sigs
Set type: genes differentially expressed after treatment with a drug or compound
Resource: https://maayanlab.cloud/sigcom-lincs/#/Download

Up-regulated or higher (246):
BYSL, POLR1D, MME, PMM2, LGALS3BP, CDK2, DKK4, WDR43, SEMA3F, ZHX2, BASP1, GZMK, TOMM22, SERTAD3, OGN, GRWD1, MRPS30, PDE4D, TIGAR, CAVIN3, CD36, XPO7, EIF5A, VLDLR, PLS3,
RGS5, CARD10, MPPED2, ZNF532, ENSA, POLR3G, THOC6, S100A12, TEAD4, MARK1, TYROBP, FGFBP1, PRF1, HSPA12A, PDZK1, MRM3, NHP2, SPARCL1, NOL11, PDLIM1, ADRB2, PTH2R, KRT14, MMP1, PAK1IP1,
KRT5, NKX3-1, CCNF, TATDN2, CST7, FGL2, PRDX2, YOD1, KRT6A, CDH6, PLEKHA5, FRZB, ESR1, CXCL9, EOGT, APOBEC3A, EIF4E, CTSW, AVEN, ALOX15B, CCNB1, CLIC5, LSM2, FOXJ3, MYRIP,
SAMHD1, RBM22, NKG7, DCUN1D4, GZMA, CD93, ZNF544, ATP8B4, NELL1, TOR1A, UBE2C, SLC19A1, IL1B, XRCC6, CSF2RB, GOLT1B, MMP10, ELP5, CTPS1, SINHCAF, LRRC17, POLR3B, URB2, HBD, PPM1H,
RRP15, TFR2, MPHOSPH9, DPM3, IFI27, SLC7A1, MRPL46, APOBEC3B, TAF5, SNCA, FBN2, PTHLH, CD8A, SLC75A1, KCNAB1, TMEM158, GZMH, PDGFD, WT1, LGALS2, PRR5, MAP4K4, CUX2, MCAT, SHOX2,
FXN, MGST2, G3BP1, PRR15L, KLHL18, SORBS1, ADIRF, SERPINA1, CSTA, F12, PCP4, DKK1, MED21, TFAP2A, TSN, STK10, ARG2, YARS2, ATG3, CCL5, SLAMF7, CLTB, MRPS2, MRPS27, RIPOR2,
CDC42EP3, MX1, PPL, XK, TLK2, SUPV3L1, SNRNP40, CDC25A, REG1A, CD96, CDKN2A, FCN1, KANK1, RCN1, KRT13, RTN2, KCNJ15, ZBTB20, SLC27A2, NELL2, TYRP1, IFIT1, P2RX5, HSPB8, OSBPL10,
SOCS2, CPB1, NDUFS6, GNLY, PI3, PLK2, SLC47A1, PLXNC1, IFIT3, TIMM13, CCDC88C, CUTA, TENT5C, FLT3, CDCA4, FABP5, RPIA, STX8, SNRPD3, CXCL10, KRT6B, EDNRB, TXNL4B, NXN, PPBP,
FZD10, PLN, TTC38, VPS72, STC1, IFRD2, CXCL14, SRRD, MSMB, SPOCK1, HERC6, GZMB, ASPN, JCHAIN, GALNT6, AMACR, SCO2, ORC1, FABP4, CASC3, ACLY, CAST, NOP16, BBOX1, CCNA1,
CACNA2D3, HSPA8, GREB1, SAT1, HOMER2, DCHS1, SLC35F2, AOC1, IDO1, ELOVL6, CX3CR1, HBB, RSAD2, IGFBP6, DACH1, DUSP22, MYO1F, CASP1, PITPNC1, HLF, RTCB

Down-regulated or lower (245):
ABCC3, ACTA2, ACTN1, ADAM12, ADAM9, ADD3, AHCYL1, AHR, AKAP9, ALAS1, ALCAM, ALDH2, ANO1, ANXA4, APMAP, APOD, ARMCX2, ARPC1B, ASL, ASPH, BAALC, BCL6, BEX1, BIRC3, C1RL,
CA2, CCL13, CCNG2, CCNL1, CD1A, CD1C, CD34, CD52, CDC50A, CDH11, CDK2AP2, CDKN1A, CEBPB, CHI3L1, CLASRP, CLCN3, CLEC11A, CLIC4, COL11A1, COL1A1, COL1A2, COL6A1, COL7A1, COPB1, COPB2,
COQ8A, CP, CPM, CPNE3, CPT1A, CRYAB, CRYZ, CSF1, CSTB, CTR9, CTSD, CTSL, CXCL2, CXCL3, CXCL8, CYFIP2, CYP1B1, DAPK1, DDIT4, DDR2, DEPP1, DHRS2, DIP2C, DNM1, DNMT1,
DPYSL2, DSP, DSTN, EIF4G1, ELF3, EMILIN1, ENPP2, EPB41L2, EPS8, F13A1, FAM171A1, FBN1, FCGBP, FN1, FNDC3B, FZD6, G6PD, GALNT12, GAS6, GCLM, GDF15, GNAI2, GNG5, GSDMB, GSTA4,
HIF1A, HNMT, HOXB2, IER3, IGF2BP2, IGF2R, IL1R1, IL1RAP, IRS2, JAG1, KAZN, KCNN4, KCTD12, KDSR, KLF5, KLF6, KLF9, KLHL27, KRT20, KRT7, KTN1, LGALS4, LGR5, LIG1, LIMCH1,
LMBRD1, LOX, LRRFIP1, LTF, LY75, LYPLA1, MAGEA3, MAGEA6, MAGED1, MAGEH1, MAOA, MAP1A, MAP1LC3B, MLF1, MLXIP, MPC2, MSX1, MVP, MXI1, MYC, MYO6, NBPF10, NDFIP1, NDUFV2, NEK7,
NFIC, NPIPA1, NRP1, NT5E, NUPR1, PALLD, PAPSS2, PDCD6IP, PDGFRA, PDIA4, PEG10, PER1, PGRMC1, PIEZO1, PLAGL1, PLOD2, PLSCR4, POLR2K, POR, PPA1, PSCA, PSD3, PTCH1, PTX3, RAB11FIP1,
RAB40B, RAD23B, RAD9A, RALGDS, RAMP1, RAP1GAP, RNASET2, RND3, RPS6KA2, S100P, SAP30, SAV1, SCD, SCPEP1, SCRG1, SDC2, SDHB, SEC24D, SEC62, SELENOP, SERINC1, SERP1, SERPINE1, SFTPC, SGCE,
SH3BGRL, SH3YL1, SKAP2, SLBP, SLC1A1, SLC26A2, SMARCD2, SMC4, SNAPC1, SNX2, SOX4, SPINK1, SPP1, SQLE, SULT1A1, TCIRG1, TENT5A, TFRC, THBS2, TIMP3, TMBIM1, TMEM123, TMEM260, TMEM50A, TMT1A,
TNFAIP3, TOP2A, TPD52L1, TPM2, TSC22D3, TSPYL5, TXNRD1, UCHL1, USP14, VAMP7, WASHC5, WNT5A, WSB1, YBX3, YWHAB, ZC2HC1A, ZDHHC11, ZKSCAN1, ZNF281, ZSWIM8

Set: IDRA-21
